Organism: Homo sapiens
Source: Enrichr library LINCS L1000 Chem Pert Consensus Sigs
Set type: genes differentially expressed after treatment with a drug or compound
Resource: https://maayanlab.cloud/sigcom-lincs/#/Download

Up-regulated or higher (249):
ABCA5, ACKR3, ACTC1, ACTG2, ADA, ADAM28, ADD3, AHNAK2, AIF1, ALAD, ALB, ALDH5A1, ALDH8A1, ALDOB, ALOX5, ALOX5AP, ANG, ANO1, ANXA10, AOX1, APOA2, ASPN, ATP2B4, BAG2, BBOF1,
BBOX1, BIK, BLNK, BPGM, BPHL, BSPRY, C1QTNF3, C1R, C1RL, C3, CALD1, CAP2, CD14, CD8A, CD99, CDC45, CDH6, CDS1, CFHR2, CFI, CILP, CLEC7A, CNN1, COL10A1, COL4A5,
CP, CPVL, CRISP3, CROT, CSAD, CSF1R, CSRP1, CSRP2, CST1, CSTA, CTPS1, CTSK, CX3CR1, CXCL10, CXCL12, CYBA, CYP2E1, CYP3A5, DAZAP2, DCN, DLD, DNM1L, DZIP1, ECM2, EGR1,
EIF4E, EIF5A, ELOVL2, ENPP4, ETNPPL, F12, F13A1, F2RL1, F5, FABP5, FAP, FBLN5, FCGBP, FCGR2A, FGF13, FGL2, FIS1, FOXC1, FZD7, GATM, GBP1, GC, GLT8D2, GNPTAB, GOLGA8A,
GRAMD1C, GSTA1, GUCY1A1, HIGD1A, HLA-DMA, HLA-DPA1, HLA-DQA1, HMG20B, HMGCS2, HNRNPA3, HOXB2, HOXC6, HSP90AA1, HSPA2, INPP5F, IQGAP2, ITGAM, ITGB4, ITGBL1, ITIH2, ITIH3, JPT1, KANK2, KCNMB1, KDELR3,
KIF2A, KLF2, KLHL23, KPNB1, KRAS, KRT14, KRT23, LCN2, LCP1, LEF1, LGALS3BP, LSP1, LTF, LYN, LYZ, MAPK1IP1L, ME2, MEIS2, MEOX2, MFAP5, MME, MMP7, MNDA, MPZL2, MRPL42,
MRPS28, MS4A6A, MSH6, MTMR11, MYH10, MYO5C, NCKAP1L, NLGN4X, NME5, NNT, NPIPB3, NUDT4, NUP62, NUP85, PAH, PALLD, PAN2, PBK, PDGFD, PDGFRL, PDZD8, PDZRN3, PEX11A, PITX1, PLA2G2A,
PLEK, PLN, PLP1, PLXDC1, PLXNC1, POLR2I, PPIF, PRKAR2B, PRKCA, PRPF4, PRUNE2, PSCA, RAB29, RAB4A, RASSF4, RBM38, REEP1, RGS10, RIDA, RNF130, RRM2, S100A2, SACS, SELENOP, SERINC5,
SERPINA1, SERPINA3, SERPINA5, SERPINB5, SERPINF1, SLC16A1, SLC25A16, SLC25A37, SLC2A5, SLC35F2, SLC44A4, SLC4A4, SLK, SLPI, SOD2, SORBS1, SORL1, SPARC, SPINK1, SPON1, SRPX2, ST3GAL6, ST6GALNAC2, STIMATE, STK10,
STOM, SUB1, TBC1D8B, TCN1, TDO2, TICAM1, TIMP3, TMEM106C, TMEM176B, TMEM47, TMOD1, TMT1A, TPM2, TRAM1, TREM2, TRIM29, TRIP10, TTR, TUBB, VCAN, VCL, XPNPEP1, XPO7, ZBTB20

Down-regulated or lower (246):
IDI1, CTSD, CD36, XBP1, ANOS1, TSC22D1, GNG11, TMEM100, TPSAB1, CR2, SFTPD, HERPUD1, GALC, FXYD3, CNR1, MT1HL1, MT1X, TIMELESS, CNTNAP2, MAGEA6, CHAC1, SPINT2, MS4A12, LIMCH1, KRT7,
ADCY9, PLAC8, PDGFC, MS4A3, NEK2, CNN3, SCGB1A1, PDIA4, SLC3A2, TMSB15A, LAMP5, SFTPA2, S100P, MCTP1, VEGFA, SWAP70, MALL, IL6, BCAM, IGFBP4, KCNG1, AGR2, CSF2RB, STAP1, COL2A1,
PLA2G7, PDE2A, SMYD2, TESK1, NR2F6, KLRB1, CEBPB, STX3, EPS8, PHTF1, LGR5, PON3, CSF3, DHCR24, TIE1, MGLL, SORBS3, PARM1, NDNF, TMEM41B, S100A6, IARS2, MT1E, TPSB2, OBSL1,
PLIN2, RFTN1, MMP1, MMRN1, FABP7, IGFBP2, MT1G, SLC6A14, MEST, S100A8, SRGN, CRK, TRIM44, GPA33, ADGRF5, SLIT1, CEACAM6, AXIN1, PMP22, DNAJB9, GNA11, PTPN1, ASCL1, EPAS1, SREBF2,
POPDC3, MBOAT7, PSEN1, EDN1, SOCS1, NES, IL33R, ZNF451, ELF5, TRAPPC6A, ZG16, PFDN4, SDC4, NKX2-1, DLK1, TSPAN7, GAS6, CXCL13, INHBB, MMP3, DDIT4, TNIP1, NLRP2, NFE2L3, ABCA3,
TFF3, SFTPB, ICAM2, ETV5, DNAJB1, JAG1, ENC1, TSC22D3, DHCR7, MT1M, RTN2, NOP53, SPRY1, TXNDC9, LIF, NMT1, IER5, RPS4Y1, CDC42BPB, CBLB, TSPAN4, CLDN5, MAMLD1, ZNF217, P2RX5,
LYVE1, ALOX15B, DEFA4, FUT1, CKM, FEZ1, GDF15, XYLT1, HLA-B, NFATC3, TTN, ASCC3, LAMP3, LMO3, CHI3L2, STC1, TRIB3, PRG2, SLC26A3, BHLHE40, NPC1, HPGD, CRYM, PCNA, NOTCH1,
MAGEA11, HGF, WIF1, CA4, YME1L1, VWF, JUND, PYCARD, CCND2, RND3, IGFBP5, CDH17, RAC2, TNIP2, ISYNA1, G6PD, EREG, NUPR1, ARHGAP29, GABBR2, SFTPC, SLC75A1, PVR, KRT19, SH3BP4,
ARHGEF2, CLEC2B, MARCO, TFPI2, FBXO46, POU2AF1, NOTCH3, ZBTB18, CYP4B1, DNAJB6, DNASE1L3, MRTFB, IER2, CLC, ABL1, MT1H, ZNF768, RASA1, MSMO1, ENPP2, TRIM2, PAPSS2, GPR171, PAX5, HTATIP2,
HIP1, SYF2, SLC25A24, CD9, BPIFA1, MEP1A, IL13RA2, PTGS2, RPS6KA2, TNNC2, PLD3, FAR2, GOLT1B, S100A9, MT1F, PDPK1, HPCAL1, PGC, RNASE1, FCN3, MAL

Set: Tiratricol
